# LACZ GALANIN

Organism: Homo sapiens
Source: Enrichr library LINCS L1000 Chem Pert Consensus Sigs
Set type: genes differentially expressed after treatment with a drug or compound
Resource: https://maayanlab.cloud/sigcom-lincs/#/Download

Up-regulated or higher (240):
ERAP2, CXCL10, CLU, HDGFL3, C1QA, FLRT3, COL4A5, NPY1R, PCLO, PFN2, KRT13, UGT2B17, PLAT, CD163, ASNS, ADGRG2, ADGRE5, NRN1, C1QB, ALDH5A1, ANXA6, RNPS1, ITK, ANXA4, RAD23B,
BEX3, PSIP1, MAFB, CYP4B1, FGF13, TGM2, MALL, LTA4H, SLC38A1, UGT2B15, ZNF302, AHCYL2, DKK3, KRT6A, IGF2BP3, SLC22A1, CLEC7A, GCH1, FGG, KRT19, ABLIM1, HLA-DPA1, LMO4, PDLIM5, CXCL11,
ADAMDEC1, IGF1, SDS, GALNT12, PTN, NTS, HACD1, MYL2, FXYD6, SLC75A1, IFITM1, NT5E, PCSK6, CD59, TSPAN13, TTN, NELL2, ZNF107, CREB1, TAP1, SLC1A1, TENT5A, SERP1, RBM34, WT1,
OLFM1, RFTN1, HLA-DRA, AUTS2, CDH2, MAGEA3, NOTCH2NLA, ALCAM, MS4A4A, LDB2, PPIC, SIRT3, IGFBP6, AHNAK, VAMP1, SLC16A1, PLK2, RFC5, SORBS2, BIRC3, MARCO, CDH1, SLC7A5, KCND3, CMTM6,
DHRS7, CES1, IDO1, MMP9, BSCL2, JCHAIN, AGR2, CUX1, HCK, DAXX, LAP3, BTN3A2, ITM2A, STK10, CAV1, BIRC2, SLC26A2, NRIP1, PKP2, HAMP, ARHGAP44, TNNT1, PDCD4, SOX11, SIK1,
SIAH2, ST7, PRKCB, LETMD1, CXCL13, RXYLT1, DNAJC12, SCP2, FUS, CCK, ZBTB35, AP1S2, ZG16, BEX1, TCTN1, XPOT, P3H2, BAZ1A, PEG3, PELI2, CST3, RNF7, TIMP1, PGAM1, OPN3,
LONP2, GGH, PON2, ASPN, STC2, TSPAN4, LXN, SEMA3C, ADD3, CD81, PLAAT2, COBL, ACTA1, G6PD, ERBB2, COL4A6, MSL1, GATA6, M6PR, PXMP2, CSAD, PIGG, TNNC1, NR1H3, EIF5,
ETS2, CEACAM6, IFITM2, EDEM1, APOBEC3B, LTBP1, MYL1, TSPAN7, ECM2, RIPOR2, ZFPM2, MET, ENO3, CAPRIN1, CD14, KDM6A, LSP1, C9, MUC5B, TFPI, IARS2, CLCA1, LUM, SMC1A, SLC35E2B,
CD302, FXYD1, CES2, RBP1, ASS1, TMEM230, RARRES1, MYBL1, FIS1, KLHL41, FXYD3, SLPI, GREB1, HSD17B6, UGP2, DNASE1L3, ANP32A, NR0B1, ID3, GOLGA8A, ADCY7, ARPC5, ADH1C, PSMB8, LSR,
FCN1, PLEKHF2, C1RL, SAMD9, NMRK1, SERPINB6, AGTR1, CXCL9, HOMER3, KRT14, ATP2C1, KRT18, HPGD, DSE, SLC25A6

Down-regulated or lower (250):
ACSL1, ACTG2, ADAMTS1, ADGRF5, ADGRL2, ADM, AMACR, APOD, APOLD1, AQP1, ARG2, ARHGEF10, ARMCX3, ASCL1, ATAD2, ATP2A3, AZU1, BAG3, BBOX1, BCR, BHLHE41, BMP7, BTG2, C2CD5, CALML3,
CALML5, CANT1, CASP2, CCNF, CD1A, CD1B, CD209, CD40, CD93, CDC20, CEMIP2, CENPU, CHI3L1, CISH, CLDN16, CLGN, CMC2, COBLL1, COL15A1, COL9A2, COLEC12, COPS4, CRYAB, CXCL14, CXCL5,
CYP1B1, DDIT3, DEFB1, DEGS1, DEPP1, DLX2, DNAJB1, DNAJC6, DPEP1, DPP4, DRG1, DUSP6, DYNC1I2, E2F2, EAF2, EFR3A, EGR1, EGR3, EIF1AY, EIF5B, ELN, ENOPH1, ERC1, ETV5, EVI2A,
F13A1, F5, FASN, FBP1, FCER1A, FCER2, FLG, FMO1, FNBP1L, FNDC3B, FOS, GAB2, GATA2, GDF15, GEM, GJA1, GNA15, GPR183, GUCY1A1, HACD3, HAT1, HDAC9, HERC5, HEY1, HNMT,
HNRNPD, HOXB2, HOXB6, HS2ST1, HSD17B11, HSPA1A, HSPA4L, HSPA6, IER2, IER5, IFRD2, IL16, IL17RB, IL1R1, INA, IPO13, JMJD6, JUN, JUNB, JUND, KCTD12, KDM5D, KIF13B, KLHL21, KLK11,
KLK6, KPNA6, KRT2, KRT23, KRT75, LAMA4, LAMP5, LGALS1, LOXL2, LRP4, LYZ, MAFF, MAL, MAOA, MAP3K5, MBNL2, MCAM, MCF2L, MFHAS1, MTMR11, MX1, NARS2, NDRG1, NFAT5, NFE2,
NRCAM, NUP54, NUSAP1, NVL, OLFML2B, PCLAF, PCP4, PCSK1N, PEG10, PER2, PLA1A, PLEKHB1, PLEKHB2, PLIN2, PMP22, PPL, PPP1R3C, PRG2, PRKACB, PROM1, PSCA, PTX3, PWP1, RAB4A, RAI14,
RALGDS, RBPMS, RCAN2, REG3A, RHOB, RIOK2, RNASE2, RRAGD, RTCB, RTN1, RUNX1, SAT1, SCG2, SCG5, SCUBE2, SDC1, SELE, SEMA4D, SERINC5, SERPINB2, SHOX2, SLC12A2, SLC34A2, SLC3A1, SLIT2,
SMTN, SMYD3, SNCAIP, SNTB1, SOAT1, SPAG4, SPEN, SPINK1, SPOCK1, SPON2, SPRED2, SPRY1, SPRY4, SQSTM1, SRPX, ST18, STAP1, STK39, SULT1C2, SUPV3L1, SYNM, TACC2, TBC1D31, TF, TGFBI,
TGFBR3, TGM5, THBS2, TIMM9, TMC5, TNC, TOB2, TRIB3, TRIM29, TRIM9, TUFT1, TWIST1, TXN, TXNDC9, UAP1L1, UCP2, VAT1, VLDLR, VPREB3, VWF, ZEB1, ZFHX4, ZFP36, ZHX2, ZNF217
